Organism: Homo sapiens
Source: Harmonizome dataset CMAP Signatures of Differentially Expressed Genes for Small Molecules
Set type: small molecule perturbation
Association: gene-small molecule associations by differential expression of gene following small molecule perturbation
Measurement: gene expression by microarray

Increased expression (100):
TRIM25, RIMS3, TPSAB1, RAB28, PPARD, COL4A6, GJB4, CALR, ARHGDIA, PTPRR, PPDPF, CDK18, ADGRG1, BCL2L1, GPR137, SIX3, FKBP5, BTN2A3P, DOK3, KALRN, PXN, PFKFB4, IL36G, HMGA1, NNMT,
ZNF235, PTGDS, LRCH4, CSHL1, GTPBP1, KDM5C, CD52, HR, XYLB, ATN1, MAPRE3, BGN, PLD1, SORBS3, TNS4, MAZ, HSPG2, CAMKK2, IRF2BP1, SCNN1A, CAMK4, SRSF7, GLYR1, TNNT2, SPATA1,
BICDL1, DUSP1, RAB11B, TRIM3, HPX, ABCA2, AQP3, ARNT, MINK1, WDTC1, PHLDA1, SNAI2, C1orf116, RARA, PDE9A, WT1, IL12A, PER1, NRP2, ZBTB18, ITGB7, SFTPB, HNMT, SIRPA, TLN1,
PDE4A, DMBT1, PRKCA, PLAT, CD3D, SSH3, CD82, MAPK7, ST7L, CCL27, NHERF2, CD34, LIME1, MYO9B, PTPRU, PLIN2, ACTN2, CD1E, RUNX1, SOX11, ICOSLG, HSF1, GSK3A, YWHAE, COX6A2

Decreased expression (96):
ACADSB, ACKR3, ACTC1, AKIP1, AKR1B1, ARL14, ATAD5, ATP8B1, CCZ1B, CD68, CENPO, CEP295, CLDN11, CNIH3, CPAP, CTSF, CUL9, DBNDD1, DDX6, DEPTOR, DGCR11, DNAJB14, DNAJC3, DTX2, EDIL3,
ELAVL2, FAM169A, FGD6, GATC, GDPD3, GLB1L, GNAZ, H1-3, H1-4, H2AC18, H2BC14, H3C8, H4C3, HERC4, HROB, IFI6, LDAF1, LOC100286895, LRRC37A4P, MFHAS1, MGC12488, MIS18BP1, MYL12A, NFIX, NME5,
NPY1R, NR1D2, NRTN, PCOTH, PDE12, PDP1, PGGT1B, PLEKHA2, PLEKHF1, PMCH, PRKAA2, PRR14L, PRR15L, RASSF8, RBBP5, RNF125, RPRM, SELENOP, SEMA4D, SERTAD3, SIGLEC15, SLC35F6, SLC9A7, SMAD5, SMG1,
SPRYD7, SSR3, STAG3L4, SUZ12P1, TAF15, TANC2, TEAD1, TEP1, TGFBRAP1, TM6SF1, UBE2W, VASH2, WDR25, WNT7A, XPNPEP3, ZBTB38, ZNF264, ZNF350, ZNF667, ZNF669, ZNF721

Gene set: flunisolide-4303
